CPC001 HA1E 24H-ici-162,846-10.0
Homo sapiens, Enrichr library LINCS L1000 Chem Pert

Set type: genes differentially expressed after treatment with a drug or compound
Resource: https://clue.io/

Up-regulated or higher (52):
PRAMEF11 PDK3 ARSD DICER1 OR10J1 CSF2RA CCP110 GINS2 AKT3 NR4A2 CRB1 CAPG MPZL1 NFKBIB FSD1 PTMA LMX1B BLOC1S1 HLA-DRA KCND3 GULP1 DNAJB4 AAGAB PPP1R7 IMPG1
ALG12 ITGB1BP1 CXCL2 PRR16 PCBD1 CXCR5 LHCGR NRTN MYCBP2 NPDC1 TAPBPL UBR7 IGHMBP2 YME1L1 CAST EBLN2 RBKS IPO13 CD24 MLEC CTNNAL1 ZNF10 ENDOU ETF1 IDUA
EPHX2 IER3

Down-regulated or lower (50):
- HHEX (hematopoietically expressed homeobox)
- PRDX3 (peroxiredoxin 3)
- ZYX (zyxin)
- ARHGAP35 (Rho GTPase activating protein 35)
- ZZEF1 (zinc finger ZZ-type and EF-hand domain containing 1)
- BCKDK (branched chain keto acid dehydrogenase kinase)
- AKR1C1 (aldo-keto reductase family 1 member C1)
- DSCR4 (Down syndrome critical region 4)
- FGA (fibrinogen alpha chain)
- ZSCAN12 (zinc finger and SCAN domain containing 12)
- COL8A1 (collagen type VIII alpha 1 chain)
- LSM14A (LSM14A mRNA processing body assembly factor)
- ZNF84 (zinc finger protein 84)
- SMAD3 (SMAD family member 3)
- PVRIG (PVR related immunoglobulin domain containing)
- COMMD8 (COMM domain containing 8)
- GRM4 (glutamate metabotropic receptor 4)
- ATP4B (ATPase H+/K+ transporting subunit beta)
- CA14 (carbonic anhydrase 14)
- FAM163A (family with sequence similarity 163 member A)
- DHRS2 (dehydrogenase/reductase 2)
- ZNF839 (zinc finger protein 839)
- OGDH (oxoglutarate dehydrogenase)
- ZRSR2 (zinc finger CCCH-type, RNA binding motif and serine/arginine rich 2)
- HLF (HLF transcription factor, PAR bZIP family member)
- CRHR1 (corticotropin releasing hormone receptor 1)
- ZP2 (zona pellucida glycoprotein 2)
- PTGS1 (prostaglandin-endoperoxide synthase 1)
- CD47 (CD47 molecule)
- DPYD (dihydropyrimidine dehydrogenase)
- PPIG (peptidylprolyl isomerase G)
- CDK16 (cyclin dependent kinase 16)
- ZNF93 (zinc finger protein 93)
- FOXG1 (forkhead box G1)
- CDC42EP4 (CDC42 effector protein 4)
- BBS4 (Bardet-Biedl syndrome 4)
- ERG (ETS transcription factor ERG)
- ATP9A (ATPase phospholipid transporting 9A)
- NRG1 (neuregulin 1)
- PRB1 (proline rich protein BstNI subfamily 1)
- ZPBP (zona pellucida binding protein)
- POLR1HASP (POLR1H antisense, pseudogene)
- ZNRF4 (zinc and ring finger 4)
- ZSCAN16 (zinc finger and SCAN domain containing 16)
- IGL (immunoglobulin lambda locus)
- COL4A3 (collagen type IV alpha 3 chain)
- E2F4 (E2F transcription factor 4)
- ZNHIT1 (zinc finger HIT-type containing 1)
- AQP7 (aquaporin 7)
- ACKR4 (atypical chemokine receptor 4)
